Organism: Homo sapiens
Source: CM4AI KOLF21J CRISPRi Gene Perturbation Atlas, Harmonizome

Up-regulated genes (232):
POU4F1 C1orf141 UAP1L1 DYRK1B MORC1 LILRB3 ABCC2 SLC6A19 TUBB1 TWNK TAX1BP1 TAF9B RILPL1 FIBIN RBM38 ANKRD40 PDE6A NPPA EXTL1 PRKCB C3orf22 GPATCH2 RAD51AP2 GRP GNAI1
TAF1L ZNF57 FAM53C CH25H XKR9 BCO1 MAFK JCHAIN GOLGA6B TMED6 ASTL DNAH1 FBXO39 SFRP1 FOXC1 EPX ABTB1 FDXACB1 SPACDR VEZF1 SKIC3 KCNC4 INTS15 THSD8 PKD2L1
GBP3 ANKRD55 INSL6 PARP3 AMER2 SACK1C CHI3L2 SIX3 CEBPE OXT CMPK2 ZSCAN5A XCL1 TPBGL LSG1 KCNK10 FBXO40 S100A1 CFI NT5C1B CCDC87 TRPC3 ZNF544 RAD21L1 CRX
FKBP9 CACNA1I C22orf42 SERPINB3 ANKRD53 GOLGA1 ADGRB1 TRIM55 ADAM20 LGALS4 DYNLRB2 SAMD11 TMEM132D GALR3 BEAN1 SLC7A4 LYZL1 WDR48 TMEM132C LOC122455342 PGAM4 NPY2R CCN5 LAMB4 CHRDL2
RUNX2 CPEB3 DRC8 PIK3R6 GPR52 RSPH9 GSPT1 ATP6V0D1 SLC8A2 DNAH12 SPCS2 SRD5A2 PNMA8B GJB1 SST IL2RB GRXCR2 SYCP2 VCX3A CFAP45 DNAJB7 FRK CLEC4C PCDHGA3 CD300LF
SLC22A14 CSF1R ARID2 SHISA4 PDF SLC9A1 PABPC1L2B TMPRSS11D DDX53 NPBWR1 GJB3 ADAT3 NDUFA1 PTPN22 BPIFB4 STMND1 ADH4 RAP2B ACE2 USP26 FAM153A SLC6A18 ENDOU TUBA4B GLYATL3
ADD2 SMPD1 SLC30A7 UBXN10 SLC17A3 ATP11B SHISA2 B4GALNT1 CAPN12 SLC11A1 ERCC8 SLC26A3 ISLR VWA7 CD19 CCDC177 TNR ALX4 SLC17A9 LRRC31 TBXT HDAC2 AKR7A3 HEXD PARVG
JAML TBC1D3I NTRK1 SLC16A11 GRM6 PLET1 CEL P2RY6 ACP7 MRC1 M6PR ZNF431 DCAF4L1 LRRC61 MAGEB17 POU3F3 PIGG HSPB9 MC5R LDLR MMP13 CENPM EPGN TRPM2 PMP2
OLIG1 TIMP4 IFITM5 SMIM36 PEAR1 ACOX2 SPACA5 CHRNA6 TIGD3 VAMP7 EXOC3L1 RBM24 DYRK2 PTPRC TCEA3 TRAF3IP3 SLC22A4 TMEM278 GULP1 GOLGA7B UCN CACNA2D4 FAM181B SLC15A5 EGF
SPINT4 OR2H2 EBLN1 MCHR2 AFAP1 MYADML2 GIP

Silenced gene: CLEC14A
